Organism: Homo sapiens
Source: ChEA3 benchmark signatures
Content: genes that go down after a single transcription factor is knocked out, knocked down or overexpressed (GEO study)

Genes (363):
RPL36AL, PSMA6, ANP32E, CUEDC2, RRAGA, NDUFB11, TMEM128, CD1B, HMGN1, TMEM158, ITGAE, KIF14, PTTG1, TUBB, CDC25B, PSMB2, SPC25, PSMB1, ANXA7, ALYREF, GABARAP, COX6C, TRBV7-3, HNRNPA1, GUCY1B1,
NDUFA11, EIF5, CHCHD2, RBX1, MRPL57, APBB1IP, EID1, TMSB10, TMPO, RPS20, TPX2, SLC29A1, HMMR, SDHA, NME1, TMEM230, ST3GAL5, CIAO2B, HEBP2, MT-ND4, OSTC, GTSF1, CHCHD1, NAXE, CD48,
ERH, PFDN2, OIP5, SRP9, ARHGAP15, DBI, MAGED1, TMEM203, USP11, TSPYL4, CDK2AP1, POLR2G, BORA, AMZ2, NUP37, HJURP, STUB1, ATP5PB, COX8A, RPL34, SF3B5, EDF1, PTRHD1, PSMB3, COMMD8,
VPS29, TUBA1B, POLR2L, ATP5MG, NOP10, PCDH9, DLGAP5, CD3D, HINT2, SNRPD3, RUMY4, BOLA3, CENPW, PCBP1, CCNDBP1, TCEAL8, TMBIM4, RRM2, JTB, ADSL, MLLT11, TUBB4B, CIAO2A, VPS28, UBQLN2,
TRBC1, DROSHA, EVL, PCLAF, RGPD5, HMGN2, CMC2, KIF20A, SHROOM2, ATP5ME, MYB, HP1BP3, HDAC1, MSN, UBE2L6, DDX5, MRPS7, RAN, MAD2L2, OST4, TOMM7, NDUFA12, PSMB8, UXT, RPLP2,
TRMT5, DARS1, CSNK2B, NLGN4X, H3-3B, SPCS1, TIMM10, CDK6, CENPA, H3P6, UBE2S, TMEM208, DEPDC1B, COXFA4, RPS15, DCTN6, FKBP5, TOP2B, EPHB6, CKLF, PSMB9, SRP14, RPL23, UQCRC2, PRKCA,
PSMA2, ATOX1, ELOB, AKR1B1, RNASEK, SH3TC1, SPPL2A, UQCRQ, TMEM126A, NDUFA3, NSMCE1, SATB1, STK24, ATP5PF, MRPL16, ALOX5AP, GSTP1, CYC1, MRPL53, PTP4A2, WDR54, PRDX3, MYL12B, RNF181, DYRK4,
UBE2E3, TIMM8B, ATP5F1C, CPNE1, SEC31B, GET1, SLC25A11, SASH3, NDUFB5, NDUFB1, DCTN3, ORMDL2, PRC1, PBK, KIF4A, H2AC19, PTPN6, H2BC12, CDKN1B, COMMD4, COX5B, METAP1, DCK, ANP32B, TRIM44,
NDUFC2, UQCR10, NEDD8, NDUFAF3, ATP6V0B, MND1, PSMD8, VAMP7, CDIPT, SMIM26, RBBP7, HINT1, ID1, CDCA3, COX7A2, NORAD, DECR1, SERF2, RHOA, CXCR4, SH3BGRL, RPL19, POP5, MRPL27, CLGN,
CCNB1, RPS27L, SNRPG, C2CD5, NUF2, MRPL14, NDUFAB1, LY96, ATP5PD, COX6B1, TMEM14C, MYL6B, VANGL1, FIBP, TAF7, PPP1CA, TYMS, UBE2T, HSPA8, RNASEH2C, CD247, NDUFB8, SRSF9, H1-2, H2BC9,
BEX3, BLOC1S1, CD3G, SOD1, PSMB6, PSMA4, GNG5, RPS11, CRLF3, NUSAP1, PTS, TRAPPC5, NELFE, NAA38, PABIR2, TM9SF2, ECI2, TUBA1C, RGPD1, FTL, UQCRB, SPIN4, HES4, ATRAID, ZNG1A,
LBR, RANBP2, H4C3, DYNLL1, PABPC4L, NEIL3, EIF3CL, ITM2B, COX17, CDKN3, MEA1, NDUFV2, TMEM258, CKS1B, GSTO1, TRMT112, ARHGDIB, DAD1, KYAT3, UBA52, VBP1, MZT2A, UBE2C, AKR7A2, HDHD2,
UCP2, TOMM6, ITM2A, RAD51AP1, UQCRFS1, CDCA8, COX7C, ADH5, TBCA, ACTB, ATP5MF, HAUS1, PSMG2, UBE4A, H2BC12L, SRSF2, FAM229B, GMFG, LEF1, CALM2, BOLA2, PET100, MAD2L1, ROMO1, LYSET,
WDR83OS, KIF2C, MTF2, ATP5MK, ADI1, HNRNPL, CETN3, POLR2J, ADA, ATP6V1F, ADAR, HNRNPA0, HMGB1, NBDY, POLR2I, BUB1B, FAT1, PSMB4, NDUFS2, NDUFA13, RPA3, MAL, KLHDC2, H2AZ2, ARL6IP4,
SPCS2P4, RAC2, PARK7, KNSTRN, NMI, PPIA, KPNA2, MRPS14, DDX17, SUMO2, SMC4, TCF7, NXN

Experiment: NFKB1 INACTIVATION HUMAN GSE20667 CREEDSID GENE 2577 DOWN
